# Imiquimod (maleate)_SNU-423

Organism: Homo sapiens
Source: Harmonizome dataset Tahoe Therapeutics Tahoe 100M Perturbation Atlas
Set type: drug perturbation
Association: gene-drug perturbation associations by differential expression of gene following drug perturbation
Measurement: gene expression by RNA-seq

Imiquimod (maleate) perturbation in SNU-423 cell line (Tahoe Therapeutics)

Increased expression (100):
DCBLD2, FNDC3B, SOD2, TRIO, MYH9, IGFN1, FRMD4A, NAMPT, CADM1, USP9X, COL6A3, TENT5A, DST, HIF1A, MKI67, PHLDB2, SPTBN1, NAV2, TNIP1, NHS, SMAD3, STAT1, FN1, IFIT2, RTN4,
EDIL3, ANLN, CENPF, VCL, SPAG9, PARP14, ATP13A3, FNIP1, ZNF292, KDM6A, ITGB1, NR3C1, FHIP1A, QKI, BIRC2, UBA6, HIVEP2, BTAF1, PRELID2, MYOF, RB1CC1, CKAP5, ZFAND3, PDE10A, KYNU,
NRXN3, EEF1A1, OGA, TOP2A, ELL2, EPB41L2, HELZ, UBE2H, NEDD4L, RBMS3, USP47, FRMD5, BICC1, TSC22D2, TNS3, MED13L, TRIP12, NEK7, AFDN, GLS2, VMP1, LCORL, IGF2R, WAC, BRWD3,
LPP, COL8A1, ACSL3, VCAN, ITSN2, ZFC3H1, XRN1, MX1, THBS1, DIAPH3, GSK3B, EPS8, ROBO1, CDC42BPA, SMURF2, LCOR, ARID5B, TNPO1, TFG, ASPM, POLA1, GOLGA4, ARHGAP29, AFAP1, PTK2

Decreased expression (100):
VIM, GAPDH, FTL, TMSB10, HLA-B, AKAP12, NDRG1, FTH1, IGFBP3, RPS6, TPT1, MT2A, MARCKS, IER3, RPS12, RPL23, HSP90B1, ADM, EIF1, RPL37A, RPS24, RPL35A, LDHA, BTG1, RPS3,
RPLP2, RPS8, P4HB, RPS19, ZMYND8, RPS4X, HLA-A, RPLP1, B2M, RPS23, RPL36A, LOC112694756, VEGFA, ENO1, IFITM3, RPS13, RPL12, STC1, EGR1, HMGA2, SLC38A1, HMGA1, IQCJ-SCHIP1, GNAS, RPL26,
S100A9, RPL19, RPL9, ACTG1, RPL36, PTMA, IFITM1, PABPC1, RPL11, CTSD, RACK1, ZFP36L1, CDH13, HSPA5, RPS10, PLIN2, RPL7A, RPS14, TMSB4X, RPL28, RPS29, PNRC1, RPS25, RBCK1, RPL31,
LOX, NAP1L1, RPL38, IFI6, SFTPA2, RPL32, CD44, TGFBI, MORF4L2, TPM4, LOXL2, RPL5, EIF2S3, RPS21, EEF1G, ASTN2, LOC102724023, RPL27A, LRRFIP1, PKM, RPL30, RPS20, RPL35, RPL37, ENO2
